Gene list: Hnf-1Β Crispr Cas9 Epithelial-Mesenchymal GSE97770 1
Species: Mus musculus
Database: Enrichr library RNAseq Automatic GEO Signatures Mouse
Study: GSE97770
Set type: genes differentially expressed between conditions of a GEO RNA-seq study

Up-regulated or higher (250):
Pstpip2, Foxp1, Susd2, Gm12185, Ltbp1, Ak1, Ddr2, Csf1, Speg, Adamts14, Htra1, Cd44, Macroh2a2, Ece1, Rab11fip5, Fzd2, Cldn1, Coro2b, Sulf2, Arhgap31, St6galnac4, Tcim, Gadd45g, Cbr2, Tmem132a,
S100a6, Padi3, Prkar2b, Mical2, Pik3r3, Ppp1r18, Nab2, Sgk1, Dclk1, Adamtsl4, Rnf144b, Plekho1, Angptl2, Gpbar1, Ly75, Fabp5, Ly6c1, Rasa3, Enah, Id3, Tnc, Procr, Mmp11, Rasal2, Spred3,
Tap2, Parp3, Dse, Cyp1b1, Atp10a, C1qtnf1, Rbfox2, Fhl3, Ier5, Phlda1, Tubb2a, Cttnbp2nl, Plekho2, Tgtp1, Bcl3, Ptges, Rarres1, Col2a1, Prrx2, Fat4, Oplah, Nxn, Col5a1, Ifi47, Farp1,
Itga7, Osr1, Pcdh19, Lgals1, Twist2, Nek6, Sparc, Fer1l6, Axl, Arhgdib, Bnip2, Col1a1, Itih2, Runx1, Akap6, Gulp1, Timp1, Basp1, Gprc5b, Six4, Osmr, Glipr2, Sorcs2, Nrp2, Zfp57,
S1pr1, Lmod1, Antxr1, Chst14, Pcolce, Ctxnd1, Socs1, Dcn, Plekhf1, Ccdc68, Tuba1a, Syk, Gpr176, Ccl7, Lsp1, Pdlim1, Tnfrsf1b, Hspb8, Apobr, Pmp22, Bgn, LHFP, Mdfi, Ank, Adcy7,
Mmd, Glipr1, Amigo2, 9930111J21Rik1, Fkbp7, Setd7, Lif, Lifr, S1pr2, Fmnl2, Trps1, Mgp, Oaz2, Elk3, Rassf2, Olfml2b, Casp4, Pea15a, Zfp365, Pced1b, Fut8, Socs3, Gm6166, Atp2b4, Myl9, Kcnmb4,
Zfp36l2, S100a4, Slc4a7, Ank2, Gja1, Sec16b, Lxn, Ccnyl1, Sobp, Zeb2, Pdlim2, Nav3, Nfil3, Nfatc4, Gpc1, Clmp, Ctsl, Plekhh2, Wnt5b, Serpina3g, Cdc42ep1, Rab31, B4galt5, Inf2, Col14a1,
Maf, Plod1, Aldh1l1, Acvr1, Sardh, Pcdh18, D16Ertd472e, Kalrn, Prag1, Bdnf, Dkk3, Pak1, Vsir, Pdgfrb, Stk10, Casp12, Ecm1, Zcchc24, Hspa12a, Ephb3, Plat, Sh3pxd2a, Sema3f, Lrp1, Bcl6,
Fam20a, Styxl2, Ssc5d, Ssbp3, Masp1, Pcbp4, Arhgap28, Ppp3ca, Spink2, Angpt1, Fads3, Vasn, Nexn, Clic4, Phactr2, Sipa1l2, Tiam2, Chst11, Cnn3, Emp1, Cdc42ep3, Trp63, Ppp1r14c, Efnb2, Ccdc80,
Col12a1, Ckap4, Ceacam1, Rcn1, Sema3g, Arid5a, Tm4sf1, Tmem44, Serpinh1, Spn, Fam43a, Des, Dlc1, Ttc39b, Pakap, Klhl5, Epb41l2, Tmem65, Cd1d1, Anxa1, Map7d1, Calhm5, Nol4, Spsb1

Down-regulated or lower (249):
Entpd5, Ppp1r1b, Hook1, Aldh4a1, Sestd1, Tchh, Gvin-ps5, Myo5b, Cgnl1, Sh3tc1, Dcdc2a, Gnai1, Mtss1, Baiap2l1, Rassf7, Adgrg1, MARC2, Fam171a1, St3gal1, Nr3c2, Isoc1, Vldlr, Mal, Sema4d, Zfp652,
Tpd52, Psca, Cish, Itpk1, Tom1l2, C130074G19Rik, Tspan33, Cytip, Mrs2, Tuba4a, Cobll1, Eva1a, Slc25a48, Mia2, Gpld1, Crb3, Prkaa2, Tinag, Suclg2, Ggt1, Slc17a1, Pdzk1ip1, Capn5, Hgfac, Tmem106b,
Map3k5, Lama1, Veph1, Cdh16, Cutal, BC021891, Ccbe1, Cdhr2, Spaca7, Clcf1, Neurl1b, Cspp1, Itga6, Pamr1, Afm, P2ry1, Arhgap24, Lrfn3, Trnt1, Deptor, Pard6b, Vwa2, Arhgef12, Gpr160, Slc44a3,
Kitl, Ly6g6d, Tfcp2l1, Sult1c2, Tmt1a, Slc6a18, Dram2, Galnt18, Anxa4, Slc2a2, Arhgef16, Fhod3, Itga1, Usp12, Kif12, Prr15l, Sprr1a, Jag1, Dclk3, Mme, Igsf11, Ttll10, Lcmt1, Slc16a10, B3gnt2,
Plekha6, Stx7, Arfgef1, Sigirr, Entpd8, Cpne5, Sgms2, Cdh6, G6pc2, Adgre5, Grb14, Paqr5, Myo9a, Tcf24, Notch1, Dnaaf9, Malrd1, Mboat1, Ptpn3, Sgk3, Rap1gap2, Nmnat3, Ppm1h, Sgpp2, Ypel2,
Slc6a19, Ppp2r3a, Glod4, Pdxk, Macrod2, Rab3ip, Cd2ap, Fhad1, Hdac6, Gpr39, Ripor2, Strbp, Dtnb, Tjp3, AA986860, Tns1, Ncald, Bcat1, Pla1a, Bicc1, Mkrn2os, Akr1c12, Lactb2, Hnf1b, Kcnj16,
Dennd2d, Tfrc, Fzd5, Cdkn1a, Marchf9, Ap2a2, Nfxl1, Lad1, Ltk, Rbm47, Pde4c, Irx3, Srd5a1, E2f8, Rab11a, Clec2d, Golt1a, Scel, Ifngr1, Septin4, Sult1d1, Dalrd3, Mfap3l, Acot13, Pex26,
Arhgef28, Dpp4, Prtn3, Baiap2l2, Znrf2, Mep1a, Trpv4, Sgk2, Slc40a1, Met, Catsper4, Prom1, Map4k5, Pappa, Ahcyl2, Crbn, Cbr1, Cfap47, Sash1, Slc17a4, Smagp, Tchp, Plpp3, Acvr1b, Gcnt2,
Agtpbp1, Cys1, Spns3, Cobl, Plekhg3, Ccdc198, Camk2n1, Slc47a1, Pgap1, Dcaf11, Hip1r, Gng12, Rida, Gigyf2, Plac8, Hspa2, Sel1l3, Slc35f2, Grb7, Brinp3, Lcor, Kank1, Erbb4, Traf5, Cdc42bpg,
Mok, Spi1, Cbs, Ablim1, Aoc1, Las1l, Ngef, Adamts1, Sema4a, Klhdc10, Dennd1c, Dync2i2, Efhd1, Llgl2, Serpina10, Enpp1, Sh3yl1, Gfra1, Ntm, Tkt, Palm3, Pcsk9, Ncoa7, Dact2
